# CRCGN017_MCF10A.WT.HP_24H:O01

Organism: Homo sapiens
Source: Harmonizome dataset Carcinogenome Chemical Perturbation Carcinogenicity Signatures
Set type: small molecule perturbation
Association: gene-small molecule perturbation associations by differential expression of gene following small molecule perturbation
Measurement: gene expression by L1000 assay

UnTrt perturbation at 24 h in MCF10A.WT.HP (Carcinogenome)

Increased expression (370):
SLC1A4 TLR4 CCP110 SPAG4 CXCR4 GPER1 WIF1 SKIC8 GSTM2 CD300C LILRA6 CBFA2T3 XRCC3 PRMT7 FCHO1 RIBC2 MMP2 H2AC19 GRPR MNS1 CEP131 DUSP11 PPP1R14D EMILIN2 TNFSF8
SLC11A2 CNRIP1 NEK3 FCRLB DMAP1 IREB2 CHAC1 PPP2R3B TFRC OMG GCHFR SERPINI2 ERN1 KLHL9 FAM246A SNN NOSIP PLA2G3 OR2H1 HTR1E PMM2 SCAMP5 PELI1 RTN2 CA7
AQP8 ILF2 LAIR1 E2F8 NHEJ1 SLC2A5 GSTT4 TLR8 GALR3 RAB30 PLPPR4 KREMEN2 CYP2J2 NOTCH4 ST8SIA4 TAF6L SOX2 R3HCC1L OVGP1 FABP6 RBPJL RASL10A TRIM13 PLPPR1 ZNF273
PDE6B TEX13B COL11A1 OR10H1 DSCC1 IPO13 KCTD20 CHRM5 MS4A12 CIAO3 RUBCNL GPR27 LOC107985101 SLC13A4 PMAIP1 HHLA1 FCAR CCR8 TRIM46 SIGLEC9 BEST2 H2BC21 MINDY3 ESM1 BMP4
DOC2B RFX2 GAL3ST1 FGF20 CCL27 RAB40C KLHL1 TERT CCL15 GPR50 CHRNA3 H2AC4 UCP1 PMFBP1 MAP3K1 ACVRL1 INTS7 GUCA2B HTR1B RGCC TFDP3 IFT56 AJAP1 ZNF423 TUBA4B
CA4 AKR7A3 PLEKHF2 FAM124B PHOX2B GPA33 SLC35A5 EGLN3 MYO16 OPRK1 DGCR2 PRDM12 SLC38A2 THOC1 YWHAH ZNF550 SLC27A6 KLF3 LRIG2 PRLR IL7 STARD5 MOCS1 RNF186 RENBP
TBC1D15 CADM1 CPA4 TBL1XR1 VAMP5 CNGB3 ADTRP GRIA4 ZNF804A GJA4 TP73 GASK1B SMPD3 PGR CALCRL PIK3CA CHN1 TMEM143 ABCG2 GNB1L AP3B2 ZFP36L2 PIK3R5 CDX4 ZNF33B
SYNDIG1 RNF139 SLC6A3 MMP24 REV1 NPY2R UFD1 HSPA13 HEYL PAQR4 GPR19 WNT16 FGF22 FPGT TBC1D31 KLHDC2 DOK3 ZNF195 SPATA7 TOGARAM1 QRSL1 THAP7 CDK3 RUNDC3A SSTR4
TRHR C5 AIG1 IFT57 TAAR5 GRIP2 SLC17A4 RLBP1 ACTL6B CNTFR FRAT1 NTSR2 NALF1 CRKL ASIC1 ST8SIA2 CDKN1B CIB2 CRTAC1 TENT4A PADI3 POLR3C MOB3B GEMIN7 GRIN2A
ERCC4 NOVA2 PLCXD1 TMEM70 PIGU GJB4 APOE PHKG1 UNC5C ANAPC10 TMEM53 CASP5 PDE6G PROP1 NFYB CMKLR1 HTR3B OR2B6 HOXC5 SLC68A1 TBC1D22B ATP6V0D1 CRIP2 CLXN BFSP2
PRMT8 KLHL12 HHLA2 ZNF350 CDHR5 MTSS1 APOBR CNOT3 CHST5 DUSP21 GRM6 BUB1B ANGPT4 KIF26B PRSS12 DRAM1 PMCH KCNK13 OR2F1 TEX11 FUT1 ACVR2B PLA2G2F MAN1A1 MTNR1A
DOT1L DRD5 MTRF1 CSF3 ADGRE3 H1-3 PTPRJ LMX1B MCPH1 CXCR1 ZNF492 FLRT1 THAP10 GRB7 MRLN CBX2 ZNF322 SOX3 PRIM2 SNX13 CASP10 KCNC4 CMC4 IFT74 LAP3
LYN P2RY4 OR2C1 CHRNG PRICKLE3 RPUSD2 CYSLTR2 MILR1 NEK11 DAND5 CAMK1D MMP26 CLDN17 ABCA4 RNF208 LUZP2 REL IL4 MSR1 LOC124907012 MMP27 POU6F2 LSM6 IMPG2 CCDC87
P2RX1 CACNB4 FOXI1 ZNF280D FAM76A NIPSNAP3B MIMS2 KRT32 OVOL1 ZNF215 RPS6KA6 ZNF253 CDT1 ZNF467 RCBTB2 CPA2 TPPP3 MSH2 ZNF132 SIRPA TRAPPC13 SH3TC1 LAMB4 ATOH1 GNG4
GNG13 METTL4 AMELY RIPPLY2-CYB5R4 PRRG3 COXFA4L2 FEZF2 OVOL3 LHX3 PPM1E PLAAT2 KPLCE SLC11A1 MYO3A KLK15 TNFRSF17 ORAI2 GPR21 USP27X CHRM4

Decreased expression (95):
- MSN (moesin)
- RNF167 (ring finger protein 167)
- TM9SF3 (transmembrane 9 superfamily member 3)
- ATF5 (activating transcription factor 5)
- HMG20B (high mobility group 20B)
- CD81 (CD81 molecule)
- TES (testin LIM domain protein)
- KRT14 (keratin 14)
- OXA1L (OXA1L mitochondrial inner membrane insertase)
- ARID4B (AT-rich interaction domain 4B)
- SCYL3 (SCY1 like pseudokinase 3)
- IFRD2 (interferon related developmental regulator 2)
- COPS7A (COP9 signalosome subunit 7A)
- STXBP1 (syntaxin binding protein 1)
- PFN1 (profilin 1)
- LRPAP1 (LDL receptor related protein associated protein 1)
- PCBD1 (pterin-4 alpha-carbinolamine dehydratase 1)
- UQCR10 (ubiquinol-cytochrome c reductase, complex III subunit X)
- NISCH (nischarin)
- ABCF3 (ATP binding cassette subfamily F member 3)
- BASP1 (brain abundant membrane attached signal protein 1)
- CBR3 (carbonyl reductase 3)
- FOXO4 (forkhead box O4)
- MAP3K4 (mitogen-activated protein kinase kinase kinase 4)
- KCTD7 (potassium channel tetramerization domain containing 7)
- MIA (MIA SH3 domain containing)
- CARMIL1 (capping protein regulator and myosin 1 linker 1)
- TXNRD1 (thioredoxin reductase 1)
- LIPG (lipase G, endothelial type)
- TMEM147 (transmembrane protein 147)
- GTF2E2 (general transcription factor IIE subunit 2)
- TARBP1 (tRNA guanosine 2 -O-methyltransferase TARBP1)
- PILRB (paired immunoglobin like type 2 receptor beta)
- ASCC3 (activating signal cointegrator 1 complex subunit 3)
- MPV17L-BMERB1 (MPV17L-BMERB1 readthrough)
- LRP10 (LDL receptor related protein 10)
- MLEC (malectin)
- TAC4 (tachykinin precursor 4)
- SEC61A1 (SEC61 translocon subunit alpha 1)
- PYGL (glycogen phosphorylase L)
- MKRN2 (makorin ring finger protein 2)
- TLCD3A (TLC domain containing 3A)
- SKIC2 (SKI2 subunit of superkiller complex)
- SETD1A (SET domain containing 1A, histone lysine methyltransferase)
- NAP1L4 (nucleosome assembly protein 1 like 4)
- WDR6 (WD repeat domain 6)
- CTAGE8 (CTAGE family member 8)
- PJA2 (praja ring finger ubiquitin ligase 2)
- EGLN2 (egl-9 family hypoxia inducible factor 2)
- ZBTB38 (zinc finger and BTB domain containing 38)
- DYNC1H1 (dynein cytoplasmic 1 heavy chain 1)
- PTOV1 (PTOV1 extended AT-hook containing adaptor protein)
- NDUFAF3 (NADH:ubiquinone oxidoreductase complex assembly factor 3)
- ACP6 (acid phosphatase 6, lysophosphatidic)
- HSD17B10 (hydroxysteroid 17-beta dehydrogenase 10)
- DDX42 (DEAD-box helicase 42)
- NOX5 (NADPH oxidase 5)
- MUS81 (MUS81 structure-specific endonuclease subunit)
- CASC3 (CASC3 exon junction complex subunit)
- MLF2 (myeloid leukemia factor 2)
- VAT1 (vesicle amine transport 1)
- ANO10 (anoctamin 10)
- ERC2 (ELKS/RAB6-interacting/CAST family member 2)
- CAP1 (cyclase associated actin cytoskeleton regulatory protein 1)
- GIPC1 (GIPC PDZ domain containing family member 1)
- ATP6V0E1 (ATPase H+ transporting V0 subunit e1)
- ARPC5L (actin related protein 2/3 complex subunit 5 like)
- SEMA4D (semaphorin 4D)
- ALG8 (ALG8 alpha-1,3-glucosyltransferase)
- ETFB (electron transfer flavoprotein subunit beta)
- SEC16A (SEC16 homolog A, endoplasmic reticulum export factor)
- GTF2IRD1 (GTF2I repeat domain containing 1)
- TOMM34 (translocase of outer mitochondrial membrane 34)
- FSTL3 (follistatin like 3)
- ILK (integrin linked kinase)
- IBTK (inhibitor of Bruton tyrosine kinase)
- OXSR1 (oxidative stress responsive kinase 1)
- SNX17 (sorting nexin 17)
- CD59 (CD59 molecule (CD59 blood group))
- ST6GALNAC2 (ST6 N-acetylgalactosaminide alpha-2,6-sialyltransferase 2)
- PNKP (polynucleotide kinase 3'-phosphatase)
- RNF4 (ring finger protein 4)
- LOC112694756 (uncharaterized LOC112694756)
- MYO6 (myosin VI)
- CRTC3 (CREB regulated transcription coactivator 3)
- CLIP4 (CAP-Gly domain containing linker protein family member 4)
- KDM2A (lysine demethylase 2A)
- ARAP2 (ArfGAP with RhoGAP domain, ankyrin repeat and PH domain 2)
- GALNT11 (polypeptide N-acetylgalactosaminyltransferase 11)
- RTRAF (RNA transcription, translation and transport factor)
- INTS3 (integrator complex subunit 3)
- TFG (trafficking from ER to golgi regulator)
- FAM50A (family with sequence similarity 50 member A)
- GMPPA (GDP-mannose pyrophosphorylase A)
- CIAPIN1 (cytokine induced apoptosis inhibitor 1)
